Gefitinib NSCLC-Parental PC9 24hrs GSE75602
Homo sapiens, Enrichr library RNA-Seq Disease Gene and Drug Signatures from GEO

Study: GSE75602
Set type: genes differentially expressed between conditions of a GEO RNA-seq study
Resource: http://www.ncbi.nlm.nih.gov/geo/

Up-regulated or higher (498):
MTRNR2L8, AZIN1, TGFBI, HSPB1, TP53INP1, FDFT1, GNS, CRABP2, TMEM165, ELF3, TRIM31, ABHD2, YPEL3, B4GALT5, AMOTL2, TKT, STARD13, PTGR1, ZFP36L2, TIMP3, KRT16, STRA6, ACAT2, ALDH1A3, SMIM14,
CCDC6, SKIL, EIF4EBP2, EXT1, CTNND1, ALDH3B1, IGFBP3, PTGIS, CTSH, TNFRSF1A, DSP, ATG9B, CD9, CDH3, WWC1, PSCA, GLUL, CYP1B1, MAPK8IP3, CASTOR3P, FBP1, ADAM10, TSC22D3, CYP4F3, MAGED1,
TMEM164, NSDHL, DDX17, TMEM45B, DAG1, UCP2, CXXC5, SGSM3, KRT15, ARPC5, CLU, EGFR, STK38, KLK5, LPCAT3, REPIN1, TNFSF10, FDPS, SNX33, IDS, NBR1, VGLL3, TM4SF1, SKAP2, CAMK2G,
ADGRG1, HDAC5, FOXO3, PNKD, RAB5B, KRT13, SEZ6L2, PLD1, TMT1A, BCL6, TJP3, PLXNB1, MARCKS, CREB3L2, ACLY, ACTG1, DBI, GPRC5A, CPAMD8, PDS5B, CYBRD1, SEMA5A, TINCR, ANKRD13A, MT-ATP6,
LAMP2, GOLGB1, ATP8B1, PLEKHA7, TNFAIP2, ABLIM1, MGP, RIPK4, BTG1, CFB, CITED2, STEAP4, SREBF2, SOX4, C6orf132, CGN, ARID5B, ATP9A, DENND4C, NEDD9, LENG8, ANXA4, MAB21L4, MYO6, SPRING1,
TINAGL1, NFE2L1, CLIP4, SC5D, CAMK2N1, GABARAPL1, SERINC3, KRT19, ACER2, CTSC, DSTN, UGCG, HMGCR, CTSL, GPX2, RPS6KA3, CD164, IDI1, CLINT1, CYTH2, UBE2D1, ANXA8L1, HEG1, TMOD3, AMFR,
ALPG, OAT, OTUD1, LITAF, DHCR7, MYH14, SCAMP2, HMGCS1, PTPRU, HLA-E, ICAM1, PINK1, MT-ND4, NDFIP2, TSPAN1, ARHGEF12, TMC5, MT-ND6, CAPN2, IFNGR1, BPIFB1, NCOA7, MTRNR2L10, GPX4, CTSD,
MCF2L, PSAP, TIMP2, RALBP1, KCP, LRP10, CDC42EP3, PLXNB2, DOCK11, PRSS23, PDE4DIP, ALDH3B2, ALCAM, DTX4, TAPBP, PNPLA2, CTDSP2, TACC1, PPM1H, TMC4, LSS, WNT7B, MUC4, NT5E, LIPH,
ERBB2, BAG1, ALS2CL, FGD3, TRIM29, TRIM16, SLC44A2, ESYT2, UBQLN2, LGALS3, S100A11, PALMD, CDV3, LRRC61, IGFBP5, GRAMD2A, RAB11FIP1, MCL1, FBXO32, CHKA, CTDSPL, CELSR2, SLC40A1, KIAA0319L, DDR1,
UBL3, IL17RC, KCTD3, GPC1, LOXL4, FAM114A1, SORT1, EFEMP1, PDP2, AGR2, GALM, MFSD1, COL12A1, SERPINB5, SELENOP, PLK2, NTN4, SCNN1A, KDM1A, PKN2, ANXA8, CP, HBP1, SQLE, POR,
GABRP, SLPI, MINK1, TMEM59, MAML2, ARRB1, GSTK1, TNS3, OSER1, GBP2, ACTN4, GRN, NOP53, UBE2H, PERP, EFCAB14, MTRNR2L4, SVIL, TRAFD1, KLF5, F11R, NOTCH2, GABRE, JAK1, LAMA4,
FBLN1, FER1L4, SEMA3E, NUCB1, ANXA11, CERS4, PRXL2A, LIMA1, REEP3, OBSL1, PAQR7, TMEM139, TUFT1, VWA1, MTRNR2L1, PATJ, CAPN5, LAMP1, MT-ND5, SLC39A11, CHD3, KCNS3, RAB27B, SPP1, PRSS22,
SPECC1, IL13RA1, TMBIM6, RHPN2, ALPP, LAMB2, NEBL, KRT18, CILK1, TM9SF2, NCOA4, FN1, NR2F6, MUC1, ARHGEF28, MAL, TFPI2, FRK, CHP1, PGD, PABPC4, SLCO3A1, ERG28, SH3GLB2, TOB1,
PPT1, CALCOCO1, LRP11, CAV1, VSIG2, AHCYL2, CTSA, IFFO2, PLS3, DHCR24, MVD, DEPP1, TM7SF2, BMF, KLHDC2, ERBB3, C1QTNF6, TMEM94, MT-CO3, DAZAP2, BCAM, MUC16, ACSS2, TMPRSS2, MT-ND1,
AGFG2, PDLIM1, WFDC2, MT-ND3, MUC20, PTPRF, MISP, ELOVL5, B3GNT7, RARRES1, APMAP, ATP11A, NR2F2, OS9, B2M, PTTG1IP, EEIG1, QPRT, RTN3, MAN1A1, MKRN1, EFNA1, TACSTD2, RDH10, PTPRK,
ATP6V1B1, KTN1, GATA2, IRX3, ADGRF1, RAB11FIP4, CAST, ASS1, ARHGAP23, HLA-A, HSPA1B, EPS8, FASN, PCDH7, ISYNA1, PTGES, PCSK9, SERINC1, EPS8L2, CDA, ABHD4, SPNS2, MTRNR2L6, DAPK1, MYL6,
RABGAP1L, MSMO1, CD82, C3, CD59, ZBED10P, SCPEP1, SLC12A2, SRI, CRIM1, CTD-2545G14, SAT1, SGPP1, SPINT1, MXD4, SDC4, MTUS1, MLXIP, BCAS1, CUL4B, RXRA, SYTL2, KLHL24, CD24, CCDC80,
GTF2IP4, RHOV, CLDN4, CCNG2, TAX1BP3, RPS6, JUP, VTCN1, NPEPPS, INSIG1, AP000769, CYP51A1, HACD2, LAPTM4A, TRIM56, PIEZO1, NHSL3, WBP2, TMBIM1, TMEM106B, EPHX1, CORO1B, CASP14, JDP2, PLPP3,
SCD5, NBPF14, DNAJB2, YPEL5, MTRNR2L12, FTH1, CAVIN1, SLC2A3, TAX1BP1, HSPA1A, JUND, FXYD3, KRT4, TBC1D1, MT-CO1, INSIG2, TRAM1, SYNE2, SCD, TMEM127, AQP3, ASAH1, MT-CO2, KRT5, INSR,
GPRC5B, TPM1, OSBPL7, SUSD6, AGRN, BICDL1, AHNAK, TMEM123, CCNL2, STAT3, PPL, GSN, PIK3IP1, ECHDC1, PBX1, ECH1, MAGED2, ST13, TAB3, LTBP3, MVP, SLC29A3, IDH1

Down-regulated or lower (498):
ABCC1, ABCC3, AC010970, ACSL3, ACTB, ACTN1, ADGRF5, AHCY, AHCYL1, AHSA1, AKAP12, AKR1B1, AKR1B10, AKR1C2, AKR1C3, ALDH3A2, ALDOA, ANKRD11, ANLN, ANO1, ANP32B, ANXA5, AP2B1, AP2M1, APOBEC3C,
ARF3, ARL6IP1, ASAP1, ASNS, ASPH, ASPM, ATF4, ATIC, ATP1A1, ATP1B1, ATP2A2, ATP5F1A, ATP5F1B, ATP5MC3, ATP5PB, ATXN2L, BCAR3, BCL2L1, BCLAF1, BOP1, BZW1, BZW2, C1QBP, CALB2, CALM2,
CALM3, CANX, CAP1, CAPRIN1, CARD11, CBX3, CBX5, CCNA2, CCNB1, CCND1, CCT2, CCT3, CCT4, CCT5, CCT6A, CCT7, CD44, CDC20, CDCP1, CEACAM6, CENPF, CFL1, CHCHD2, CHD4, CKAP4,
CKAP5, CLIC1, CLPTM1L, CLTC, CLUH, CNOT1, COL6A1, COLGALT1, COTL1, CS, CSDE1, CSE1L, CSTB, CTNNB1, CYC1, CYCS, DCBLD2, DDIT4, DDX18, DDX21, DDX39B, DDX5, DHRS2, DHX9, DIAPH1,
DKC1, DLST, DNAJC10, DNMT1, DUSP4, DUSP5, DUSP6, DYNC1H1, ECT2, EEF1A1, EEF1G, EIF1, EIF2S2, EIF3B, EIF3C, EIF3D, EIF3I, EIF4A1, EIF4G1, EIF4G2, EIF4H, EIF5, EIF5A, ELFN2, EML4,
EMP1, ENO1, EPCAM, EPHA2, EPRS1, ERRFI1, ETV4, ETV5, EZR, FAM120A, FANCI, FARSB, FERMT1, FKBP1A, FKBP4, FLNA, FLNB, FOXM1, FSCN1, FTL, FUBP1, FUS, FUT8, G3BP1, G6PD,
GALNT10, GANAB, GAPDH, GARS1, GCLM, GIPC1, GMPS, GNA12, GNAS, GNB1, GPI, GPT2, GSPT1, GSTP1, H1-0, H2AZ1, HAT1, HDGF, HIF1A, HK1, HKDC1, HMGA1, HMGA2, HMGB1, HMGB2,
HMGN2, HNRNPA1, HNRNPA2B1, HNRNPA3, HNRNPAB, HNRNPC, HNRNPD, HNRNPF, HNRNPH1, HNRNPK, HNRNPL, HNRNPM, HNRNPR, HNRNPU, HNRNPUL1, HPCAL1, HS6ST2, HSP90AB1, HSP90B1, HSPA4, HSPA5, HSPA8, HSPA9, HSPD1, HSPE1,
HSPH1, HYOU1, IARS1, IARS2, IGF2R, IL33R, ILF2, ILF3, IPO5, IPO7, IQGAP1, IRAK1, ITGA2, ITGA3, ITGA6, ITGB1, ITGB4, ITGB5, ITPR3, KHSRP, KIF2C, KPNA2, KPNB1, KRT7, LARP1,
LARS1, LBR, LCP1, LDHA, LDHB, LMNB1, LMNB2, LOXL1, LPCAT1, LRATD2, LRP5, LRPPRC, LRRC59, LRRC8D, LSM4, MAL2, MALL, MAP4K4, MAPK13, MARS1, MAT2A, MATR3, MBOAT7, MCFD2, MCM3,
MCM4, MCM5, MCM7, MDH2, MET, METTL9, MIF, MKI67, MLEC, MPRIP, MT-CYB, MT-ND2, MTDH, MTHFD1, MTHFD2, MUC5B, MYBL2, MYC, MYEOV, NAA50, NACC1, NAMPT, NAP1L1, NARS1, NCAPD2,
NCAPG2, NCKAP1, NCOR2, NDC1, NDRG1, NFE2L3, NIPSNAP2, NME1, NME2, NOLC1, NONO, NOP56, NPM1, NQO1, NSD2, NUCKS1, NUCLEOLIN, NUP205, NUP210, OAZ1, ODC1, OLA1, PA2G4, PABPC1, PAICS,
PCDH1, PCNA, PDIA4, PDIA6, PFN1, PGAM1, PGK1, PHB1, PHGDH, PHLDA1, PKM, PKN1, PLEC, PLK1, PMEPA1, PODXL, POGLUT3, POLD2, PPA1, PPARG, PPIA, PPIF, PPM1G, PPP1R14B, PPP2R5C,
PRC1, PRDX1, PRKDC, PRMT1, PRNP, PRPF19, PRPF8, PRRC2A, PSAT1, PSMA7, PSMC3, PSMD1, PSMD11, PSMD2, PSPH, PTBP1, PTGES3, PTGFRN, PTMA, PTPN11, PUF60, PXDN, PYGB, RAC1, RACK1,
RAD21, RAD23B, RAI14, RAN, RANGAP1, RBMX, RCC2, RCN1, RHOF, RPL12, RPL13, RPL14, RPL17, RPL18A, RPL19, RPL23A, RPL24, RPL3, RPL32, RPL35, RPL4, RPL5, RPL6, RPL7A, RPL7L1,
RPL8, RPS10, RPS17, RPS18, RPS2, RPS23, RPS24, RPS25, RPS27A, RPS3, RPS4X, RPS7, RPS8, RPSA, RRM2, RSL1D1, RTN4, RUVBL2, S100A16, S100A6, S100A9, SAE1, SBF1, SCRIB, SEC61A1,
SELENOI, SEMA4B, SERBP1, SERPINE2, SET, SF1, SFPQ, SFRP1, SHMT2, SIPA1L1, SLC1A5, SLC20A1, SLC25A39, SLC25A5, SLC35F2, SLC38A1, SLC38A2, SLC3A2, SLC43A3, SLC45A3, SLC7A1, SLC7A11, SLC7A5, SLCO4A1, SMARCA4,
SMC4, SNRNP200, SNRPB, SNU13, SRPK1, SRSF1, SRSF2, SRSF3, SRXN1, SSR3, SSRP1, ST3GAL1, STC2, STIP1, STRAP, SULF2, SYNCRIP, TAF15, TARS1, TCP1, TFDP1, TFRC, TGM2, TMED10, TMPO,
TMSB4X, TNRC18, TOMM40, TOMM70, TOP1, TOP2A, TOX2, TPI1, TPM3, TPM4, TPX2, TRAP1, TRIB2, TRIB3, TRIM28, TTLL12, TUBA1B, TUBA1C, TUBB, TUBB4B, TUFM, TXN, TXNDC5, TXNRD1, U2AF2,
UBASH3B, UBB, UBC, UBE2S, UCHL1, UGGT1, USP5, VARS1, VCP, VDAC1, XPO1, XPO6, XPOT, XRCC5, XRCC6, YARS1, YBX1, YBX3, YWHAB, YWHAE, YWHAG, YWHAQ, YWHAZ
